Organism: Mus musculus
Source: Enrichr library RNA-Seq Disease Gene and Drug Signatures from GEO
Set type: genes differentially expressed between conditions of a GEO RNA-seq study
Resource: http://www.ncbi.nlm.nih.gov/geo/

Up-regulated or higher (499):
Mettl28, Khdc4, Dnaaf9, Bltp1, 5031439G07Rik, 9930111J21Rik2, Aak1, Abr, AC132444, AC149090, AC182748, Aco2, Adam22, Adam23, Adcy2, Adgrl2, Afdn, Aff4, Agtpbp1, Ahsa2, AI314180, Ajap1, Akap11, Akap6, Akap8,
Akap9, Aktip, Amigo2, Anapc5, Ank, Ank2, Ank3, Ankrd10, Ankrd12, Ankrd17, Anks1b, Ap2a2, Ap3d1, Apbb2, App, Arap2, Arfgef1, Arhgef40, Atl1, Atp11b, Atp1a3, Atp1b1, Atp2a2, Atp2b1, Atp2b2,
Atp2b4, Atrx, Atxn2, AW551984, Azin1, BC005561, Birc6, Bod1l, Bpnt2, Bptf, Brd8, Brwd1, C2cd5, C77370, Cacna1b, Cacna1e, Cacna2d1, Cacnb2, Cacnb4, Cadm1, Camk2n1, Camkv, Cand1, Caps2, Cask,
Ccdc88a, Ccnt2, Ccz1, Cd46, Cdc42bpa, Cdk14, Cdk2ap1, Cds2, Celf2, Cend1, Cep89, Cers4, Ces5a, Chd6, Chek2, Chka, Chl1, Chrnb3, Ckb, Clcn5, Clk1, Clk4, Clptm1l, Clstn2, Clstn3,
Cntn1, Cntnap2, Cntnap4, Cog6, Col11a1, Copa, Cpe, Cplx2, Cpne7, Crebbp, Crmp1, Csmd1, Cspg5, Cspp1, Ctsd, Cul4a, Nopchap1, D5Ertd579e, Ddah1, Ddhd2, Ddx17, Ddx24, Ddx5, Dhx30, Disp2,
Dlg1, Dmxl2, Dnajb14, Dnm1, Dock3, Dock9, Dop1a, Dpp10, Dpp6, Dync1h1, Dync1i2, Dzank1, Dzip3, Ece2, Eef2, Efr3b, Ehbp1, Eif2a, Elavl2, Enah, Eno2, Ensa, Epb41l1, Epm2aip1, Eprs1,
Erbb4, Erc2, Fam168a, Fgd4, Fnbp1l, Fndc3a, Foxj3, Frmd4a, Frrs1l, Fry, Fubp1, Fus, Gaa, Gabbr1, Gabbr2, Gabra1, Gad2, Gcn1, Gm13722, Hectd4, Gm17131, Gm17132, GM17555, GM20678, Gm20716,
GM21750, Gm21769, GM21897, GM21962, Gm29216, Gm37102, Gm37515, Gm42669, Gm42718, Gm42785, Gm42927, Gm43498, Gm43960, Gm45038, Golga1, Got1, Gpn1, Gprasp1, Gprasp2, Grb10, Gria1, Gria2, Gria3, Grin2a, Gtf3c2,
Guf1, H2-T24, Hbp1, Hdlbp, Herc1, Herc2, Hnrnpa2b1, Hnrnpu, Hook1, Hsp90aa1, Hsp90ab1, Hsp90b1, Hycc2, Idh3g, Ift80, Igip, Ints10, Ints6l, Itfg1, Jak1, Jmjd1c, Kcna2, Kcnab1, Kcnb2, Kcnd3,
Kcnt1, Kdm1a, Kdm2a, Kdm5a, Kidins220, Kif1a, Kif1b, Kif21a, Kif24, Kif3a, Kif5a, Kif5c, Klhl7, Kmt2a, Kmt2c, Krit1, Ktn1, Lgi3, Lonrf2, Lpcat1, Lpgat1, Lrp8, Lrrc17, Lsamp, Luc7l2,
Luc7l3, Macf1, Maged1, Magi1, Map1b, Map2, Map2k4, Map4, Map7d2, Mapk8ip3, Mapt, Mat2a, Matr3, Mdn1, Me3, Med25, Mfn1, Mia3, Mical3, Miga1, Mmachc, Mrtfb, mt-Co1, Mycbp2, Myo9a,
Myt1l, Nalcn, Napb, Nav1, Nav2, Nbea, Nbeal1, Ncam1, Nckap1, Ncor1, Ndrg3, Ndrg4, Nedd4, Nefh, Nefl, Nefm, Nif3l1, Nisch, Nktr, Nme7, Noc2l, Noct, Nptn, Nr4a2, Nrcam,
Nrdc, Nrxn1, Nrxn3, Nsg2, Ntrk3, Nudt5, Nup88, Nvl, Odf2, Ogt, Omg, Opcml, Pafah1b1, Pak2, Pak3, Pcdh10, Pcdh7, Pcdh9, Pclo, Pcsk2, Pde10a, Peg3, Pfkp, Pgm2l1, Phip,
Pi4ka, Pign, Gpi1, Pja2, Pkm, Plcb4, Plekha3, Plekha5, Plekhb2, Plxna2, Pnisr, Ppm1l, Ppp2r1a, Ppp2r5a, Prkca, Prkce, Prmt2, Psap, Psip1, Ptpn5, Ptprd, Ptprn, Ptprz1, Pura, Pygb,
Rab3gap1, Rab6b, Rap1gds1, Rasal2, Rasgrf2, Rbbp6, Rbm25, Rbm33, Rbm4b, Rc3h2, Rgs4, Robo2, Rock2, Rsrp1, Rtn1, Rtn3, Rtn4, Ryr3, Saa3, Sacs, Scn1a, Scn2a, Scn3a, Scn9a, Sel1l,
Sf3b1, Sgip1, Sh2d1a, Slc12a6, Slc17a6, Slc1a2, Slc24a2, Slc25a36, Slc2a3, Slc30a9, Slc38a6, Slc6a1, Smg1, Smim13, Snap91, Snf8, Snhg11, Snx27, Son, Sorbs2, Spag9, Sparc, Sparcl1, Sphkap, Sptan1,
Sptbn1, Srek1, Srgap2, Srgap3, Srpk1, Srpk2, Srrm1, Srrm2, Srsf11, Srsf5, Ssbp2, Stox2, Strbp, Stx3, Stxbp1, Sv2a, Syn2, Syne1, Synj1, Syt11, Syt17, Syt4, Tacr3, Tanc2, Tcaf1,
Tcf12, Tet2, Thoc2, Tia1, Timp2, Tmcc1, Tmem127, Tmem130, Tmem179, Tmem181a, Tmem214, Tmem245, Tmem248, Tmem47, Tmem72, Tmod2, Tmx4, Tnks, Tnrc6a, Top1, Trim9, Trp53bp1, Tsc1, Tsc2, Tspyl4,
Ttc14, Ttc3, Ttc39b, Ttc4, Ttll7, Tulp1, Ube2d3, Ube3a, Ubn2, Ubqln2, Ubr4, Uchl5, Unc13d, Unc80, Usp22, Usp29, Usp34, Usp45, Vamp1, Vamp3, Vps13d, Wdr31, Wdr7, Wnk1, Wsb1,
Xpo6, Ythdc2, Zbtb20, Zbtb38, Zc3h11a, Zcchc18, Zcchc7, Zdhhc20, Zdhhc21, Zfhx3, Zfhx4, Zfp280d, Zfp488, Zfp60, Zfp950, Zfr, Zim1, Zmym1, Zmynd8, Zfp260, Zfp292, Zranb2, Zscan26, Zzef1

Down-regulated or lower (499):
Arln, Smim30, Rtraf, AC152063, Acot13, Actb, Adh5, Agk, AI413582, Aip, Akr1a1, Aldoa, Alkbh6, Anapc11, Ap1s2, Ap2m1, Ap2s1, Apoe, Araf, Arl2, Arl6ip1, Arpc4, Atp1a2, Atp5f1c, Atp5f1d,
Atp5if1, Atp5mc1, Atp5mc3, Atp5mf, Atp5mg, Atp5mk, Atp5pb, Atp5pd, Atp5pf, Atp5po, Atp6ap2, Atp6v0b, Atp6v0c, Atp6v1e1, Atp6v1f, Atp6v1g1, Atp6v1g2, Aup1, Aurkaip1, B630019K06Rik, BC031181, Bcap31, Bcas1, Bex1, Bex2,
Bex3, Borcs7, Brk1, Bsg, Grcc10, Calb2, Calm1, Calm2, Calm3, Caly, Cct8, Cd81, Cdc42, Cdk5, Cep19, Cfl1, Chchd2, Chmp2a, Chmp5, Chrna4, Chrna6, Cisd1, Cisd3, Cnbp, Cnp,
Coa3, Commd3, Comt, Cope, Cops6, Cox14, Cox4i1, Cox5a, Cox5b, Cox6a1, Cox6b1, Cox6c, Cox7a2, Cox7b, Cox7c, Cox8a, Coxfa4, Cplx1, Creb3, Csde1, Csnk2b, Cst3, Ctxn2, Cycs, Cystm1,
D3Ertd751e, D8Ertd738e, Dad1, Dap3, Dctn3, Ddc, Ddt, Dhcr24, Dhrs1, Dkk3, Dlk1, Dnaja1, Dock10, Dpysl2, Dstn, Dtd1, Dynll1, Dynlrb1, Dynlt1b, Dynlt3, Edf1, Eef1a1, Eef1g, Eif1, Eif3g,
Eif3i, Eif3k, Eif4a2, Eif5a, Elob, Elp5, Emc9, Fabp3, Fabp5, Fdft1, Fdps, Fgf13, Fis1, Fkbp2, Fkbp3, Fth1, Ftl1, Gabarap, Gabarapl2, Gap43, Gapdh, Glrx3, Gm10053, Gm10123, Gm10163,
Gm10288, Uba52rt, Gm12918, Gm14305, Gm15427, Gm15500, Ubb-ps, GM20390, Gm8797, Gm9843, Gnas, Gnb1, Gnb2, Gng3, Gpx1, Gpx4, Gsta4, Gstp1, Gtf2h5, Guk1, H2az1, H3f3a, H3f3b, Hax1, Hba-a2,
Higd1a, Higd2a, Hint1, Hmgb1, Hmgcs1, Hmgn2, Hmgn3, Hmox2, Hprt1, Hsbp1, Hspa5, Hspa8, Hspe1, Idh3a, Impact, Inpp4a, Insig1, Isca2, Itm2b, Ldhb, Lgmn, Lias, Ly6h, Map1lc3b, Matk,
Mbp, Mcrip1, Mdh1, Mgst3, Micu3, Mien1, Mif, Mllt11, Mobp, Morf4l1, Morf4l2, Mpc1, Mrpl10, Mrpl20, Mrpl27, Mrpl30, Mrpl41, Mrpl53, Mrps14, Mrps33, mt-Atp6, mt-Co2, mt-Co3, mt-Cytb, mt-Nd2,
mt-Nd4, mt-Nd5, Mt1, Mt3, Myl12b, Myl6, Naa10, Naca, Nap1l5, Ndn, Ndnf, Ndufa11, Ndufa12, Ndufa13, Ndufa2, Ndufa3, Ndufa5, Ndufa6, Ndufa7, Ndufa8, Ndufa9, Ndufb10, Ndufb11, Ndufb2, Ndufb5,
Ndufb6, Ndufb7, Ndufb8, Ndufb9, Ndufc1, Ndufc2, Ndufs3, Ndufs4, Ndufs5, Ndufs6, Ndufs7, Ndufs8, Ndufv2, Ndufv3, Necab1, Necap1, Nedd8, Nme1, Nnat, Nop10, Npm1, Ca2, Nsfl1c, Nsg1, Ntf3,
Nts, Ntsr1, Oaz1, Ostc, Otub1, Paip1, Paqr8, Park7, Pbx1, Pcnp, Pcp4, Pdhb, Pdhx, Pdia3, Pdzd11, Pdzd8, Pecam1, Pfdn2, Pfdn5, Pfn1, Pfn2, Pgrmc1, Pin1, Plp1, Pnck,
Pnpo, Polr2g, Pomp, Ppia, Ppox, Ppp1ca, Prdx1, Prdx2, Psma1, Psma2, Psma4, Psma6, Psma7, Psmb1, Psmb2, Psmb3, Psmb5, Psmb6, Psmb7, Psmc1, Psmc4, Psmc5, Psmd4, Psme1, Ptgds,
Ptprs, Rab3a, Rab3c, Rab6a, Rabac1, Ralyl, Ran, Ranbp1, Rbx1, Reep5, Resp18, Ret, Rit2, Rnasek, Romo1, Rpl10-ps1, Rpl10a-ps1, Rpl11, Rpl13, Rpl13a, Rpl14, Rpl17, Rpl18, Rpl18a, Rpl19,
Rpl21, Rpl22l1, Rpl23a, Rpl24, Rpl26, Rpl29, Rpl3, Rpl31, Rpl32, Rpl35a, Rpl36, Rpl37a, Rpl37rt, Rpl4, Rpl41, Rpl6, Rpl7, Rpl8, Rpl9, Rplp0, Rplp1, Rplp2, Rps10, Rps11, Rps13,
Rps14, Rps15, Rps15a, Rps17, Rps18, Rps19, Rps2, Rps23, Rps23-ps1, Rps24, Rps25, Rps3, Rps3a1, Rps5, Rps6, Rps6-ps4, Rps8, Rps9, Rpsa, Rraga, S100a10, S100b, Sacm1l, Sar1b, Sbds,
Sccpdh, Scg5, Scoc, Scp2, Sdhb, Selenok, Selenom, Selenos, Selenot, Selenow, Sem1, Serf2, Serpine2, Set, Sh3bgrl3, Skil, Skp1, Slc10a4, Slc18a2, Slc25a4, Slc25a5, Slc6a3, Snap25, Snap47, Snca,
Sncg, Snrpd1, Snrpn, Sod1, Spag7, Spcs1, Srp14, Srp9, Ssr4, Stmn1, Stmn2, Stmn3, Sub1, Suclg1, Sumo1, Sumo2, Sumo3, Supt4a, Sv2c, Syt1, Tagln3, Taldo1, Tcea2, Tceal9, Tecr,
Th, Thoc1, Timm17a, Timm8b, Tm2d3, Tma7, Tmbim4, Tmed4, Tmem208, Tmem255a, Tmem50a, Tmem91, Tmsb10, Tmsb4x, Tmx2, Tomm6, Tonsl, Tpt1, Trappc1, Trmt112, Tspan6, Ttc33, Tuba1b, Tubb4a, Tubb4b,
Txn1, Uba52, Ubb, Ube2v1, Ube2v2, Ubl5, Uchl1, Uqcc2, Uqcc3, Uqcr10, Uqcr11, Uqcrb, Uqcrc1, Uqcrc2, Uqcrq, Vcp, Vps25, Vsnl1, Ywhae, Ywhaq, Ywhaz, Zc3h15, Zfp410, Zwint

Gene list: Nurr1 Ventral tagmental area dopaminergic neurons conditional Knockout GSE42912
Study: GSE42912
